# Arsenic-Induced Histone H3 Displaces GSE135637 1

Organism: Homo sapiens
Source: Enrichr library RNAseq Automatic GEO Signatures Human
Set type: genes differentially expressed between conditions of a GEO RNA-seq study

Up-regulated or higher (250):
SATB1, CITED2, ITGA4, FOS, RTN4, CTC-360G5.8, AC234582.1, SLC12A7, DUSP4, ACTG1P20, COL8A1, MAFB, TNFSF12, SERP2, MMP24, GAL, MYL9, CRIPAK, THBD, SLC25A25, GAS2L1, SLC44A3-AS1, SFPQ, COL11A1, TGFBI,
PTGES, IRF2BP2, CDH4, PSG5, BICRA, CCN2, MAP1B, HHLA1, AHCY, CILP2, MARCO, VGLL2, PTX3, HCLS1, GALNT3, NCAM1, SIX5, BMP4, ACKR3, ID1, RABL6, NPPB, DPYSL3, RASGRF1, CTBP1,
SNCA, PDE1C, FN1, FAM20C, TAGLN, TOX2, ZNF804A, CACNG4, EYA2, RP11-192H23.4, HPCAL1, MDGA1, SLC7A4, CRISPLD2, HR, FAM110A, PPP2R2B, DRAP1, EFEMP2, COL1A2, SLC7A5, PLEKHG4B, CDC42EP2, FJX1, MAP1LC3A,
KRTAP2-2, MAP1S, HBEGF, PRAG1, MIB2, BOK, ADAMTS15, TRIM56, WNT5B, L1CAM, PDGFB, SPON2, FABP5P7, EPAS1, LAMC2, TMEM25, IL6, DNER, EXD3, RNASE10, SPINT2, TUBA4A, C2CD3, SLC2A4RG, TGFB2,
ADIRF, ZFP41, ITGB4, CCND1, URM1, CDC42EP1, VWA1, G0S2, JPH2, PRSS23, DTYMK, RP11-805F19.4, DIO2, ZFHX3, ANKRD1, PHETA1, BCL2L1, MED10, AC234582.2, HLA-DQA1, TCEAL7, PODN, CCBE1, FOSL1, FCMR,
PRRX2, FABP5, RBPMS, MARK1, MEDAG, METTL21A, PCSK9, COTL1, CYBA, KRT7, KRT19, RP11-174O3.3, WNT7A, BBS5, F3, CADM3, PLPP4, BOLA1, SLC38A9, AMDHD1, CAMK2N1, CD24, MUC1, GYPC, FOXD1,
EFNA5, EDIL3, NQO1, CDH11, C11orf68, SF3A1, DYSF, LIMS2, ENG, CST6, SYNDIG1, GPX7, NACAD, MLST8, FSCN1, FCGRT, VEGFB, TMEM255B, HNRNPUP1, IGFBP3, IL1B, CCDC85C, HHEX, MGMT, PFKL,
STC2, TBC1D2, IER5, KRT17, ATP5F1EP2, FNDC10, ATOH8, PDLIM1, KCNMA1, CTD-2135J3.4, TCEA2, ITM2A, OBSL1, HES1, EFEMP1, MYBL2, SMAD6, TP53INP2, SFN, ALDOC, SLC38A5, CYGB, RPS6KA4, PHLDA1, ANP32B,
AFAP1L2, RFLNA, ACTN1, GALNT13, FBLN1, EFHD2, SFRP1, HTRA1, RBM38, ENC1, IGFBP7, AOPEP, IER5L, VAMP8, GAS6, PROSER2, BCAR1, AGRN, NANOS1, PHETA2, MIDN, LRCH2, ZFP36, IGFBP4, AMPH,
EHD1, COL5A1, ELFN2, FOSB, IRX2, NOS1, PSMA7, FAT3, SAMD11, PLAU, SULF2, CPZ, PKP1, SDF4, DUSP23, DHRS3, ADRB2, SF3A2, CH507-42P11.8, EPHA2, FMNL1, ZNF502, DOCK2, RARA, DKK3

Down-regulated or lower (250):
AC025335.1, ADARB1, ADD2, ADGRA2, ADGRB2, ADGRL1, AIF1L, AKR1C3, AL513122.2, ALKBH5, AMH, AP1M2, APOBEC3D, APOBEC3G, ARHGAP28, ARHGAP44, ARHGEF25, ARHGEF6, ARL2-SNX15, ASS1, AZIN2, B4GALNT1, B4GALNT3, BRSK2, BST2,
BTN2A2, BTN3A1, BTN3A2, BTN3A3, C14orf39, C1R, C1RL, C1S, C3, CBX2, CCDC69, CFB, CFI, CHRD, CHRNB1, CLEC2B, CLSTN3, COL6A1, CRYBG1, CSRP2, CT45A5, CTD-3148I10.9, CXCL16, DDN, DEPP1,
DGAT2, DGKG, DHRS7B, DHX58, DIPK1B, DIRAS1, DLG3, DLG4, DLX4, DNAAF3, DOCK6, DVL2, EFNB3, ENPP1, EPOR, EPS8L1, ERBB3, ETV5, FAM110B, FAM110C, FASN, FGFR4, FOXG1, FOXO4, GABBR1,
GAREM2, GFPT2, GLDC, GNAL, GNG11, GNG7, GPR162, GS1-21A4.2, GSDMB, H1-0, H3C11, H3C3, HAPLN3, HCG4P5, HELZ2, HERC5, HERC6, HES7, HIP1R, HLA-DMB, HLA-F, HMX2, HOXB13, HOXB9, HPCAL4,
ICAM1, IFI16, IFI27, IFI30, IFI44, IFI6, IFIH1, IFIT1, IFIT3, IGF2BP1, IL32, INSIG1, ITGA5, JAM2, JCAD, JMJD7-PLA2G4B, KCNJ4, KCNK5, KDM6B, KIRREL3, KREMEN1, KYAT3, LARGE2, LINC02693, LLGL2,
LMX1B, LRFN5, MAGEA6, MAPRE3, MAPT, MARCHF8, MED12, METTL16, MFSD2A, MICB, MLLT3, MMACHC, MMP19, MPP7, MTMR11, MTMR9LP, MTRNR2L6, MTRNR2L8, MX1, MX2, MYO1D, MYRF, MYT1, NATD1, NDRG2,
NEO1, NKX2-1, NKX2-8, NOMO1, NOTCH3, NOVA2, NPIPB6, NUPR1, NXPH3, OAS1, OAS2, OAS3, OASL, ORC1, OSBPL5, P2RX4, P2RX5, P2RX7, PALM, PAQR6, PAQR8, PARP14, PBX2, PCDHAC2, PCLO,
PCOLCE2, PDGFRB, PDGFRL, PER1, PFKFB4, PGGHG, PIR, PLA2G4C, PLSCR1, POU4F1, PPFIA3, PPIAP22, PTER, QPCT, RFC5, RHBDF2, RIGI, RIMS3, RNF122, RNMT, ROBO4, RPL17-C18orf32, RRAGD, RTKN, SAA1,
SAMD9, SAMD9L, SBK1, SCD, SEMA6B, SENP3-EIF4A1, SH3BGRL2, SH3PXD2A, SHF, SHPK, SLC16A13, SLC18B1, SLC22A17, SLC30A3, SLC5A6, SLC6A8, SLC7A2, SMARCD3, SMYD3, SNPH, SNX22, SORD, SPICE1, SRPK1, STYXL1,
SYNGR3, TAP2, TBC1D16, TJP3, TLE2, TMEM140, TMEM154, TMEM200C, TMEM52B, TNFSF9, TRIM38, TRIM69, TSSK3, UBE2E1, ULBP1, USP18, UST, VPS8, VWA7, WT1, XRCC3, XXBAC-BPG248L24.12, ZDHHC23, ZIC2, ZNF204P

Study: GSE135637
